AD-23-AN14_0.1uM
Homo sapiens, Harmonizome dataset NIBR DRUG-seq U2OS MoA Box Gene Expression Profiles

Dose=0.1uM, Tranilast, Urate Transporter 1 (URAT1) Inhibitors;Indoleamine 2,3-dioxygenase Activators;IFN-gamma Production Inhibitors;IL-2 Production Inhibitors;TNF-alpha Production Inhibitors;IL-10 Production Enhancers;IL-4 Modulators;Signal Transduction Modulators targeting HEXB, IDO1, TRPV2, SLC22A12 (Novartis, 5282230)

Link: https://pubchem.ncbi.nlm.nih.gov/compound/5282230
Set type: drug perturbation
Association: gene-drug perturbation associations by differential expression of gene following drug perturbation
Measurement: gene expression by RNA-seq

Increased expression (4):
NONO, NT5DC2, RPL31, RPL35

Decreased expression (3):
SOCS4, KDM4B, POLR1A
